CPC014 A549 6H-ei-293-10.0
Homo sapiens, Enrichr library LINCS L1000 Chem Pert

Set type: genes differentially expressed after treatment with a drug or compound
Resource: https://clue.io/

Up-regulated or higher (64):
NR3C1, MLN, ATOSB, IP6K2, P2RY2, IGF2R, INF2, WNT7A, PPP2R5D, EID1, RADX, IDH3A, ZBTB24, MTMR7, BTG1, MAPRE3, NEU2, ATXN2L, CCND1, PNOC, NRXN2, TCF12, IFI44L, JUN, TBX10,
ETF1, NKAPD1, MTHFD2, HBB, OSBPL7, MLEC, APAF1, CYP1A2, WSB2, ING1, INO80B, IFT81, SYNRG, HNRNPA3, ADAP1, PHC1, TRPM3, ADCY9, CEP57, GGCX, PPP1R9A, ITCH, SHTN1, TGFB2, PREPL,
ITPR1, ZNF512B, XK, MAP4K5, CPSF7, ADRA1A, ARHGAP26, COCH, TAF1D, LIMK2, CAMK2B, COLGALT2, IGFALS, LPCAT4

Down-regulated or lower (101):
ABCA1, ABCF1, ACO2, ACRV1, ACTB, ADCK2, ADH5, ADH7, AGK, AKAP13, ALX3, AMACR, AMDHD2, ANKRD55, ANO2, ANXA11, ANXA5, AQP1, ARHGAP25, ARHGAP32, ARID5B, ATP8A1, AURKA, B3GALT1, BAD,
BCAT2, BCR, BHLHE40, BTG3, CA12, CA14, CASP3, CAT, CBR3, CCL18, CCND3, CHI3L1, CHIC2, CLDN11, CLDN7, CLPTM1, CTF1, CYBB, CYLD, CYRIA, DAXX, DEPDC5, DHRS2, DKK3, DNAJA3,
DNAJC4, EDA, EED, EML3, ERAP1, FAM149B1, FDFT1, FKBP4, FTCD, GALNT11, GFER, GIP, GNA12, GNAS, GRIN2C, GTF2E2, H2BC9, HADHA, HDGFL3, HFE, HROB, HSF1, ICAM1, INPP1, ISOC1,
JADE2, JMJD6, KLHL21, LIPA, MAP2K5, MELK, METRN, NNT, NOSIP, NPC1, NUSAP1, OXA1L, PHGDH, PSMD2, PTK2B, RAB3GAP1, RAC2, RAD9A, RXYLT1, SH3BP5, SKIC2, SMNDC1, STAT5B, TMCO1, USP14,
XBP1
